Organism: Homo sapiens
Source: Harmonizome dataset Carcinogenome Chemical Perturbation Carcinogenicity Signatures
Set type: small molecule perturbation
Association: gene-small molecule perturbation associations by differential expression of gene following small molecule perturbation
Measurement: gene expression by L1000 assay

Increased expression (518):
IFNAR1 CXCR4 PPARG RELB EML3 SQOR WDR7 TENT4A ACAA1 IFT56 CCDC85B ZNF232 PKDREJ CLEC4E LOC128966601 MAGEA11 MCPH1 TMEM39B SPRYD7 ZKSCAN8 OR3A3 MC4R RAB36 RFX4 NOTCH4
TAF4B ZNF780A PMM2 CHRNB3 LOC124907090 HNF4G A4GNT EPHA3 SLC9A3 FAM76A TCTN1 DOT1L TMLHE SLC26A4 RRH OR1G1 PLVAP OR11A1 ADAM21 CNTN5 ARID5A LGALS13 OR2J2 EFCAB6 ZNF480
ZNF180 IL10 BCO1 TDRKH SIM1 NOX3 PAPOLB FAM135A UCP1 PCDHB8 CYP2A13 OCM2 OPRPN IFNW1 SLC25A30 ANKRD37 CNTNAP3B GNAT3 QPCTL TAS2R13 DSCC1 PIK3C2G GPR12 GUCY1A2 MGAT4C
PPEF2 ACADL TEX12 IFNA16 PACSIN3 TSHR CCR9 TLL1 C5 MED22 ZNF550 ADGRE2 OPRK1 PVRIG MED9 TRMT2A SCRN1 CTAG2 ZNF223 TAS2R3 TM4SF5 IFNA1 P2RY13 SCN1A AP4E1
HAO1 ZNF154 OPN1MW3 FAM13C FFAR3 LOC124907012 KNL1 ADRM1 ANKRD34C DNAI7 DNAH6 SEMA7A DGKE SLAMF8 GJA9 MTMR7 DRAM1 FGF22 ANGPTL4 ZBTB33 DUSP21 SUV39H2 CCL16 ZNF157 LILRB2
OR2W1 TAAR2 GNGT2 LIN9 NCAM2 NMBR LPA CTAGE1 USP27X TIE1 MATN3 TIAM1 PCDHA6 CCDC177 TAS2R1 SRD5A2 COLEC10 KIAA0319 LYPLA1-TCEA1 CCDC121 PLEKHH3 MSH4 MLNR PRKG1 KERA
RBBP9 BEAN1 ZNF407 GTPBP10 GABRQ CHRNB4 DNMT3A INCENP AQP9 DGCR8 KCNA1 MCM4 FASLG NPVF CLEC5A CMKLR1 SLC5A4 NEK11 MS4A2 TMOD2 SNTG1 TAS2R8 PPARGC1B ADAMTSL4 CFAP43
RAVER2 IFNA5 PYHIN1 BTN1A1 ADGB PRSS23 PDE12 IFNA8 RPE65 EXOC6B NFKBIE MMP23B ARHGEF38 CATSPERB ZNF391 MAP3K14 SLC66A3 H2BC17 SPO11 OR12D3 SPI1 PITPNM3 AIPL1 OR5I1 ATXN3L
NDUFAF5 SPATA17 ZNF780B ZNF471 OR7E24 SLC6A16 ADRA1B MTNR1B ZNF214 OR2F2 GUCY2F OR2S2 ZNF80 MAP3K11 HS3ST3B1 GRIK3 CRYGA CINP LINC02854 THPO ANXA10 TRPC5 NIPSNAP3B LOC100996750 GPR50
OR3A1 IL5RA GPR85 TAS2R16 CYP7A1 PRDM9 USH2A TRPV5 HTR1A PDE8B ZNF668 COL19A1 BMP4 OR1D4 ZNF674 ZNF343 OR2J3 FAM90A1 CENPQ SPIN2A GFM1 EN1 HOXD9 CIAO3 RNF17
ZNF227 MMP27 CCDC102B CRYGB CDH18 DNAI4 TLR1 TRIM49D2 KHDC1L CDH12 ZNF81 PIGL CRHR2 PRDM5 AGBL2 CDK3 LCAT DIPK2B CD1B PCDHGB5 VENTX ADAMTS5 EMSY PURG PREX2
HCN4 STRN4 TPO CYP2C19 SLC7A4 TIMM8A ITGB1BP2 CTRL GNG13 OR10H2 CD247 FGF4 OTOR HECW1 ADGRL4 MGAM2 NAA11 KRTAP5-3 KIF24 ZNF549 AGBL3 LYN GPATCH2L CCDC82 ZNF442
MAGEA4 SPICE1 GCM1 PPIAL4H CDH9 GPR3 GCM2 ASCL2 GLRA3 ABCD2 PLXND1 TIGD6 GALR1 THOC5 DRC3 ADAM2 PCDHGA5 TAS2R9 PRND PAQR5 MTNAP1 GABRA4 GHSR DNMT1 NPY2R
C8G SYNM JMJD4 PAFAH2 DIAPH3 TMEM143 SLC39A1 OPRM1 ADAMTS20 OR2B6 ATP1B4 KIAA1549L SMG9 IAPP FBXW10B SCO2 TMPRSS15 PLA2G2E OSBPL7 KCNK13 FSHR SLC30A10 NOD1 TEDC2 HRH4
DNAJC22 WNT7B YIF1B ZNG1A TOE1 UTS2 SLC16A1 ZBTB48 TCF7L1 MAGEB3 MCF2L2 CHST7 WASHC5 USB1 SCARF1 HTR1D SPAM1 TFAP2C POLD3 CFAP46 IFNA2 EFR3B NOCT NPY4R2 RFPL1
ZBTB7C CD163 ZNF225 SLC2A5 TMEM223 PPM1F TSPAN2 IFNA10 ADAMTSL3 SSTR4 ZNF141 MAGEB4 TRIM49B RGS3 SLC5A12 IMPG2 PDE6H PPP1R3A CNPY3-GNMT ZNF749 ULBP1 RIT2 PLCE1 HESX1 POLR1F
AVPR1A PDE6C LATS1 SLC6A5 POU4F1 IFNGR2 FAM204A LRP2 GNAT2 GRID2 CRYBB1 OR1E1 P2RY4 CLDN14 ZNF287 HSF1 ACKR5 ADAM18 SLC49A3 KCNJ8 APOF PF4V1 CHST2 CARD9 CCDC144A
NXPH4 NUP155 KCNC4 GPR45 ZNF507 PHC1 PCDHB6 MORC1 OR7A10 LRTM1 MPL ZNF821 RAG1 ONECUT1 GLP2R GYS2 ZNF235 ELOA2 RPS6KA6 R3HCC1L EFNA2 CYP2A7 RLBP1 USP29 KBTBD2
LRIG2 SPAG6 SOX18 GABRA3 NR1H3 DCAF15 NTNG2 KCNH1 DERL1 KRT38 SNX7 GAN EMILIN2 TBL1Y TCEANC2 SLC66A2 THAP9 LOC102725023 ADTRP PSG11 GML PRH1-TAS2R14 GPR75 CLXN TRHR
H3-4 ADGRE3 ZXDB CBLIF GRK5 GIMAP5 AMELX IFNA7 MTSS2 CYP7B1 SLITRK3 XCR1 ARHGEF26 APEX2 ABCC9 LOC124900275 LOC102723996 PNLIPRP1 FOXD3 SLC25A14 CCR1 IL22 CYP2A6 GHRH OVOL3
MCAT SLC6A3 ANO2 PRAMEF13 TTPA CPSF7 CFAP68 NEUROD1 NSUN7 STK38L KMT2D WNT8B SIGLEC9 ZNF37A CLEC7A ARL15 PCSK5 MCM3AP

Decreased expression (54):
- SNCA (synuclein alpha)
- ENOPH1 (enolase-phosphatase 1)
- TXNDC9 (thioredoxin domain containing 9)
- GDF15 (growth differentiation factor 15)
- BASP1 (brain abundant membrane attached signal protein 1)
- TARBP1 (tRNA guanosine 2 -O-methyltransferase TARBP1)
- CCNB2 (cyclin B2)
- SGK1 (serum/glucocorticoid regulated kinase 1)
- ANKRD10 (ankyrin repeat domain 10)
- SLC7A5 (solute carrier family 7 member 5)
- CAB39 (calcium binding protein 39)
- IGFBP7 (insulin like growth factor binding protein 7)
- ZBTB38 (zinc finger and BTB domain containing 38)
- PSMG1 (proteasome assembly chaperone 1)
- HEATR1 (HEAT repeat containing 1)
- CREG1 (cellular repressor of E1A stimulated genes 1)
- TYR (tyrosinase)
- PCCB (propionyl-CoA carboxylase subunit beta)
- CTSG (cathepsin G)
- TSPYL1 (TSPY like 1)
- TALDO1 (transaldolase 1)
- CD81 (CD81 molecule)
- COX5B (cytochrome c oxidase subunit 5B)
- DECR1 (2,4-dienoyl-CoA reductase 1)
- ABCF3 (ATP binding cassette subfamily F member 3)
- TOB1 (transducer of ERBB2, 1)
- ATP5PD (ATP synthase peripheral stalk subunit d)
- TAC4 (tachykinin precursor 4)
- HSPA1A (heat shock protein family A (Hsp70) member 1A)
- MACROH2A2 (macroH2A.2 histone)
- TFG (trafficking from ER to golgi regulator)
- MARCHF7 (membrane associated ring-CH-type finger 7)
- NDUFB4 (NADH:ubiquinone oxidoreductase subunit B4)
- SCAMP2 (secretory carrier membrane protein 2)
- PPA2 (inorganic pyrophosphatase 2)
- SEC31A (SEC31 homolog A, COPII component)
- TM9SF3 (transmembrane 9 superfamily member 3)
- BABAM2 (BRISC and BRCA1 A complex member 2)
- SPINK2 (serine peptidase inhibitor Kazal type 2)
- ANO10 (anoctamin 10)
- CST3 (cystatin C)
- DYNLRB1 (dynein light chain roadblock-type 1)
- ILK (integrin linked kinase)
- RRAGA (Ras related GTP binding A)
- SNRNP27 (small nuclear ribonucleoprotein U4/U6.U5 subunit 27)
- CTSV (cathepsin V)
- ZNF587 (zinc finger protein 587)
- FBXO7 (F-box protein 7)
- COQ2 (coenzyme Q2, polyprenyltransferase)
- PSMD14 (proteasome 26S subunit, non-ATPase 14)
- TBC1D9B (TBC1 domain family member 9B)
- CHMP2A (charged multivesicular body protein 2A)
- PCYOX1L (prenylcysteine oxidase 1 like)
- THOC7 (THO complex subunit 7)

Set: CRCGN017_MCF10A.WT.HP_24H:G01
tris(1-chloro-2-propanyl) phosphate 100.97 um perturbation at 24 h in MCF10A.WT.HP (Carcinogenome)
